# Trifluridine_NCI-H661

Organism: Homo sapiens
Source: Harmonizome dataset Tahoe Therapeutics Tahoe 100M Perturbation Atlas
Set type: drug perturbation
Association: gene-drug perturbation associations by differential expression of gene following drug perturbation
Measurement: gene expression by RNA-seq

Trifluridine perturbation in NCI-H661 cell line (Tahoe Therapeutics)

Increased expression (100):
VIM, HSP90AA1, PCDH9, RPS12, PTMA, PCLO, RPS16, RPS8, PEG10, TMSB10, RPS3, RPL37A, GALNTL6, SRRM2, RAI1, B2M, CTNNA2, IMMP2L, RPS2, RPL9, NTM, LDHA, PHIP, ITGAV, NFKBIA,
UACA, GARS1, TMEM87A, USP34, SRP54, PRAG1, RPS17, CALR, MARCKS, PSMA7, KDM2A, SON, DDIT4, PDIA3, NOP58, HDAC9, FTL, RPS13, NALF1, FST, SNX6, UBXN4, WSB1, CALM1, CTNNA3,
KPNB1, CYP51A1, ZFP36L1, ERO1A, RPS25, RPL12, UBE2B, ASPH, ANP32B, RAD50, MYO9A, YAF2, GPCPD1, CBFA2T2, TOP1, RPL23, TUBA1B, RACK1, APOE, PABPC1, KDELR1, PNISR, SNX3, HERC4, RPL5,
URI1, PCCA, TP53, UQCRB, HSPB1, POTEF, S100A9, HSP90AB1, TRAK1, AKAP9, CSNK1A1, SARS1, ISG15, RPL7A, FN1, PPDPF, ENO1, PPP2R5E, SMARCC2, NR2F2, RPL31, UPF2, PDE10A, CBX3, SETD5

Decreased expression (100):
COL5A2, ADGRL2, ERBB4, HSPA5, CDH10, TENM3, ACTG1, COL3A1, DST, BACH2, H1-0, AHNAK, THBS1, MKI67, PDGFC, ZNF292, HNRNPU, ZFAND3, EMP1, RALGAPA1, RERE, CDH6, G2E3, SEMA3C, MPG,
APP, CENPE, ZNF217, GNB1, FOXP2, TOP2A, SGO2, TMSB4X, ATP5F1B, CKAP5, EIF3H, RAD21, RBM39, TRPS1, NF1, VCL, CENPF, ENAH, ACTN4, KIF4A, NPM1, MEF2C, VAPA, STAG2, COLGALT2,
TEX11, BAZ1A, FIGN, PAICS, CSE1L, TPX2, BRMS1L, FER, CLIC4, ZNF608, ACIN1, DDX5, HNRNPA2B1, ABCA1, PPP6R3, SEMA3E, CALU, ECT2, ADGRV1, RHEB, BRAF, NFIA, ELF2, PRELID2, GPC3,
SLC5A3, MEIS2, CDKAL1, PDE4D, WNK1, IGF1R, BMPR1A, RAB31, SHROOM3, RYBP, PRR11, PRKCSH, BUB1, DEK, CEP192, OSBPL10, NFE2L2, EPB41L2, PBX3, HP1BP3, LOC112694756, HNRNPK, ALDH1A1, CKAP2, HNRNPD
